Organism: Mus musculus
Source: Enrichr library Disease Perturbations from GEO
Set type: genes differentially expressed in disease samples or models against controls
Resource: http://www.ncbi.nlm.nih.gov/geo/

Up-regulated or higher (369):
1110004F10Rik, Abr, Abracl, Ago2, Aldoa, Alg2, Ank3, Ap1ar, Ap3s1, Aqp4, Arhgap21, Arl1, Arl6ip1, Arl6ip5, Arpc1a, Arpc2, Arpc3, Atp2a2, Atp5f1a, Atp5if1, Atp5mk, Atp6ap2, Atp6v1a, Atp6v1b2, Atp6v1c1,
Atp6v1d, Atp6v1e1, Atp6v1h, Azin1, Basp1, Bcl6, Bdnf, Bpnt2, Btf3, Bzw1, C1d, C78339, Cab39, Calm2, Camk2b, Capza2, Cbx6, Ccni, Cd47, Cdc42se2, Cdh2, Cdipt, Celf4, Chgb, Chtop,
Cmip, Cnbp, Cnih1, Cntn1, Cog6, Cops5, Cox17, Cox6c, Cox7b, Cpe, Cript, Crmp1, Crym, Csde1, Csnk1a1, Csnk1g2, Cst3, Ctbp1, Ctnnb1, Ctnnd2, Ctss, Cul3, Cul4a, Cyfip2, Cyth2,
Dbi, Dcn, Ddx5, Degs1, Dhx36, Dnaaf10, Dnaja1, Dnajc7, Dnm1, Dnm1l, Dock9, Dstn, Dync1h1, Dyrk1a, Ei24, Eid1, Eif1b, Eif3j1, Eif4a2, Eif5, Entpd4, Esd, Ewsr1, Fbxo9, Fbxw7,
Fkbp1a, Foxg1, Rufy3, Gabarapl1, Gad1, Gap43, Gja1, Glrx3, Glul, Gm10845, Gm15772, GM19491, GM19558, GM20341, Gm6570, Gng10, Golph3, Gpm6b, Gpr37l1, Gria2, Gsk3a, H3f3b, Hdac2, Herc1, Hif1a,
Hnrnpa2b1, Hnrnpd, Hnrnpdl, Hnrnpk, Hsp90b1, Hspa5, Hspa8, Hsph1, Id2, Igf1r, Ilrun, Isca1, Itfg1, Itm2b, Jph3, Jtb, Kalrn, Kcna1, Kcnma1, Kctd12, Kif2a, Klf7, Klf9, Ldhb, Dld,
Lin7c, Lmo4, Lmo7, LOC100504226, LOC674800, Lrrc58, Mapk10, Mapt, Marchf5, Marchf6, Marchf7, Mef2a, Mef2d, Meg3, Mir686, Mllt11, Morf4l1, Mpc2, Pfn2, Mrfap1, Mt1, Mt2, Mtpn, Myadm, Mycbp2,
Napa, Napb, Nckap1, Ndfip1, Ndufa13, Ndufa5, Ndufab1, Ndufb5, Ndufs1, Ndufs2, Ndufs5, Ndufv2, Nell2, Neurod6, Nkiras1, Npm1, Nptn, Npy, Nr2f1, Nrgn, Nrp1, Nrsn1, Nsg2, Nucleolin, Nudt3,
Olfm1, Pafah1b1, Pcbp1, Pcbp2, Pclo, Pcyox1, Pdia3, Pgam1, Pgrmc1, Pja1, Pkp4, Plk2, Plpp3, Pls3, Ccn3, Pomp, Pon2, Ppp1cb, Ppp1cc, Ppp3ca, Ppp3r1, Prepl, Mbp, Prkar1a, Prkcb,
Prkce, Prnp, Psd, Psma2, Psma3, Psma4, Psma5, Psmb7, Psmc2, Psmc6, Psmd12, Psmd6, Psme3, Ptk2b, Ptma, Ptp4a1, Ptp4a2, Rab11b, Rab18, Rab24, Rab5a, Ramac, Rap1gds1, Rbbp7, Rbm3,
Rbx1, Rcn2, Retreg1, Rgs7, Rhob, Cck, Rnasek, Rnf11, Rnf208, Rpl19, Rpl37, Rpl5, Rpl7, Rpl7a, Rps11, Rps24, Rps27a, Rps3a1, Rraga, Rrp1, Rtn1, Rtn4, Rtraf, Sar1a, Satb1,
Scd2, Scg2, Scg3, Scg5, Schip1, Scoc, Septin7, Serinc1, Serinc3, Serpini1, Sez6, Sez6l, Sh3bgrl, Skp1, Slc12a2, Slc25a4, Slc3a2, Slc6a1, Slc6a15, Slmap, Smarca2, Snap25, Snap47, Snap91, Snca,
Snrpe, Sowaha, Sox2, Sparc, Sparcl1, Spock2, Sptan1, Sptbn1, Add1, Sst, St6galnac5, Stmn1, Stmn4, Strap, Strn3, Stx12, Stx7, Suclg1, Tab2, Tax1bp1, Tbc1d24, Me1, Tcf4, Thy1, Timm23,
Timp3, Tkt, Tlcd4, Tmed7, Tmem9b, Tmsb4x, Tmx2, Tnks2, Tnpo3, Tomm7, Tomm70a, Tpgs2, Tpt1, Tra2b, Tsnax, Tspan13, Tspyl4, Ttc3, Ttc7b, Tuba1b, Tubb3, Uba2, Ube2d3, Ube2g1, Ube2n,
Ubl3, Ubqln2, Uqcrb, Uqcrc2, Usp33, Usp34, Vapb, Vsnl1, Wdr13, Wfs1, Yipf4, Ywhah, Zbtb20, Zfand5, Zfr, Zkscan1, Zmat3, Zmiz2, Zmynd11

Down-regulated or lower (231):
Rnf10, Atp5f1e, Rps15a, Rps16-ps2, Gng3, Pkm, Laptm4a, Gnai2, Emc10, Med27, Igfbp2, Hcfc1r1, Ndufa7, Tuba1c, Nomo1, Rpl41, Hba-a1, Reep5, Ly6e, Nfix, Mxd4, Cox6a1, Itm2c, Rabac1, Prkcsh,
Gm4983, Fkbp2, Ndufb2, Plekhb2, Tln1, Rogdi, Ociad1, Ncbp2as2, Csrp1, Dscaml1, Map1lc3b, Clptm1, Rpl28, Cyc1, Prkar1b, Rpl10, Atp5po, Rps27rt, Slc6a9, Bin1, C1qc, Arf3, Rnf5, Fkbp8, Tmem223,
Hk1, Ndufs3, H2bc4, Gdi1, Ssr3, Btbd3, Gdf1, Arhgdia, Vamp2, Get3, Rpl34, Timm17b, Inpp4a, Ldha, Rpl37a, Ntsr2, Usp22, Slc32a1, U2af2, Apoe, Retreg2, Atp6v0c, Gapdh, Psap, Hgs,
Zic1, Oaz1-ps, Nipsnap2, Ndufb6, Mdh2, Rpl8, Ssna1, Arf1, Ppdpf, Aco2, Cpne6, Efna3, Gcdh, Cplx1, Dynll1, Bsg, Maged1, Sqle, Uqcrq, Eno2, Actb, H2ac6, Gabbr1, Rap1gap, Tubb2a,
Fxyd1, Pld3, Aamp, Atp6v0e2, Htra1, Ptms, Eef1a2, Syt11, Zwint, Cstpp1, Adcy2, Gm2a, Tubb5, Ran, Sprr1b, Rpl21, Wbp1, Jund, Enpp2, Snrpb, Rnf167, Agt, Igf2bp2, Ap2a2, Rpl18,
Syt1, Eef1a1, Rtn3, Sprr2i, Mag, Eif3k, Npdc1, Ncdn, Gm10221, Npepps, Cox7c, Capns1, Rpl13, Actg1, H3c14, Elof1, Gaa, Clpp, Sdhd, Mapk9, Prkcd, Hbb-b1, Ctsd, Usp5, Mfge8,
Clu, Mobp, Atp9a, Mbd3, Plp1, Ypel3, Gps1, Dhrs1, Dctn1, Ly6c1, Zfp94, Serpinh1, Yipf3, Rps5, Rpsa-ps10, Mlf2, Tubb4a, Prdx1, Mypop, Ywhag, Grcc10, Ppia, Ubc, Dctn5, Slc22a17,
Ubb, Gnb2, Nicol1, Dbndd2, Rps2, Higd2a, Ptgds, Elob, Surf4, Ywhaz, Selenof, 2900097C17RIK, Rplp0, Arln, Igf2, Atp5mj, Fscn1, Grina, Epn1, Tuba1a, Gstp1, Pcsk1n, Tsc22d4, Timm13, Uqcrc1,
Cd81, Nop10, Ergic3, Rps28, Cnih2, Smdt1, Hmgn1, Uchl1, Itpk1, Ttr, Ftl1-ps2, Dlg4, Pea15a, Snrpd2, Atp6v0b, Rpl36, Gnas, Rab5if, Grin1, Rps3, Tle5, Hbb-b2, Tspan7, Chchd10, Glrb,
Cfl1, Gltp, Mapk8ip3, Tmem70, Pcdhga10, Rxrb

Gene set: Neurofibromatosis DOID-8712 mouse GSE1482 sample 667
Study: GSE1482
